Organism: Homo sapiens
Source: Harmonizome dataset LINCS L1000 CMAP Signatures of Differentially Expressed Genes for Small Molecules
Set type: small molecule perturbation
Association: gene-small molecule associations by differential expression of gene following small molecule perturbation
Measurement: gene expression by L1000 assay

Increased expression (46):
CD52, ATP1B1, IER3, EPHA2, DUSP1, IL1R2, DUSP5, PIP, KLF4, 1060P11.3, GAL, PHLDA1, PHLDA2, ENPP1, HMOX1, CA1, GABARAPL1, DUSP4, TXNRD1, SLC2A3, PLAUR, EGR1, FOSB, NR4A1, HSPA1A,
EGR3, TNFAIP3, FOSL1, TMEM158, EGR2, DUSP2, FTH1, TUBB2A, ATF3, HBEGF, PPP1R15A, IER2, BHLHE40, SOX9, C5AR1, ZFP36, DNAJB1, IER5, SAT1, JUN, MAFF

Decreased expression (6):
SKAP2, EFEMP1, IGFBP5, CENPA, AEBP1, HOXC6

Gene set: BRD-K92301463_-666_MCF7_6.0_h_10.0_um
